LJI308_SW 1088
Homo sapiens, Harmonizome dataset Tahoe Therapeutics Tahoe 100M Perturbation Atlas

LJI308 perturbation in SW 1088 cell line (Tahoe Therapeutics)

Set type: drug perturbation
Association: gene-drug perturbation associations by differential expression of gene following drug perturbation
Measurement: gene expression by RNA-seq

Increased expression (100):
- GAPDH (glyceraldehyde-3-phosphate dehydrogenase)
- B2M (beta-2-microglobulin)
- VIM (vimentin)
- TIMP3 (TIMP metallopeptidase inhibitor 3)
- FTL (ferritin light chain)
- HLA-B (major histocompatibility complex, class I, B)
- TPT1 (tumor protein, translationally-controlled 1)
- AHNAK (AHNAK nucleoprotein)
- DSCAM (DS cell adhesion molecule)
- SDC4 (syndecan 4)
- KYNU (kynureninase)
- LRRFIP1 (LRR binding FLII interacting protein 1)
- RPS12 (ribosomal protein S12)
- CADM1 (cell adhesion molecule 1)
- RPS8 (ribosomal protein S8)
- PABPC1 (poly(A) binding protein cytoplasmic 1)
- LDHA (lactate dehydrogenase A)
- HSP90AA1 (heat shock protein 90 alpha family class A member 1)
- RPL37A (ribosomal protein L37a)
- NDRG1 (N-myc downstream regulated 1)
- SQSTM1 (sequestosome 1)
- ADM (adrenomedullin)
- PTMA (prothymosin alpha)
- HSP90B1 (heat shock protein 90 beta family member 1)
- RPS3 (ribosomal protein S3)
- HLA-A (major histocompatibility complex, class I, A)
- NPM1 (nucleophosmin 1)
- PLOD2 (procollagen-lysine,2-oxoglutarate 5-dioxygenase 2)
- ENO1 (enolase 1)
- RPS16 (ribosomal protein S16)
- SOD2 (superoxide dismutase 2)
- H3-3B (H3.3 histone B)
- RPS19 (ribosomal protein S19)
- HNRNPA2B1 (heterogeneous nuclear ribonucleoprotein A2/B1)
- HSP90AB1 (heat shock protein 90 alpha family class B member 1)
- TPI1 (triosephosphate isomerase 1)
- IGFBP7 (insulin like growth factor binding protein 7)
- SLC2A1 (solute carrier family 2 member 1)
- CALR (calreticulin)
- SFTPA2 (surfactant protein A2)
- ASPH (aspartate beta-hydroxylase)
- RPS17 (ribosomal protein S17)
- RPL12 (ribosomal protein L12)
- FNDC3B (fibronectin type III domain containing 3B)
- HSPA9 (heat shock protein family A (Hsp70) member 9)
- ZNF292 (zinc finger protein 292)
- RPL28 (ribosomal protein L28)
- MYH9 (myosin heavy chain 9)
- SLC38A2 (solute carrier family 38 member 2)
- INTS6 (integrator complex subunit 6)
- RACK1 (receptor for activated C kinase 1)
- CTNNB1 (catenin beta 1)
- CANX (calnexin)
- RPL31 (ribosomal protein L31)
- ZNF395 (zinc finger protein 395)
- FGFR1 (fibroblast growth factor receptor 1)
- MYL6 (myosin light chain 6)
- RPS27A (ribosomal protein S27a)
- STAT3 (signal transducer and activator of transcription 3)
- SCD (stearoyl-CoA desaturase)
- ZSWIM6 (zinc finger SWIM-type containing 6)
- ZFAND3 (zinc finger AN1-type containing 3)
- APLP2 (amyloid beta precursor like protein 2)
- MCFD2 (multiple coagulation factor deficiency 2, ER cargo receptor complex subunit)
- EEF2 (eukaryotic translation elongation factor 2)
- CTNND1 (catenin delta 1)
- PCBP2 (poly(rC) binding protein 2)
- FAM13A (family with sequence similarity 13 member A)
- RPL11 (ribosomal protein L11)
- RPS6 (ribosomal protein S6)
- CD55 (CD55 molecule (Cromer blood group))
- SMAD3 (SMAD family member 3)
- RPL35A (ribosomal protein L35a)
- SCFD1 (sec1 family domain containing 1)
- RPL26 (ribosomal protein L26)
- RPL37 (ribosomal protein L37)
- HNRNPH1 (heterogeneous nuclear ribonucleoprotein H1)
- UBE2H (ubiquitin conjugating enzyme E2 H)
- HNRNPU (heterogeneous nuclear ribonucleoprotein U)
- SPTBN1 (spectrin beta, non-erythrocytic 1)
- LGALS3 (galectin 3)
- TXNIP (thioredoxin interacting protein)
- NFE2L1 (NFE2 like bZIP transcription factor 1)
- ARID4B (AT-rich interaction domain 4B)
- SSBP2 (single stranded DNA binding protein 2)
- ARHGAP24 (Rho GTPase activating protein 24)
- VPS72 (vacuolar protein sorting 72 homolog)
- PALLD (palladin, cytoskeletal associated protein)
- RYBP (RING1 and YY1 binding protein)
- UBC (ubiquitin C)
- RPLP1 (ribosomal protein lateral stalk subunit P1)
- TNRC6B (trinucleotide repeat containing adaptor 6B)
- RPS24 (ribosomal protein S24)
- RPLP2 (ribosomal protein lateral stalk subunit P2)
- FLNB (filamin B)
- CLIC4 (CLIC family member 4)
- BASP1 (brain abundant membrane attached signal protein 1)
- RPS4X (ribosomal protein S4 X-linked)
- PDE4D (phosphodiesterase 4D)
- PERP (p53 apoptosis effector related to PMP22)

Decreased expression (100):
COL6A3, CXCL8, F3, IGFBP3, CDH13, SERPINE1, TMEM158, FN1, PRSS23, MT1X, GLIS3, HMGA2, ITGA2, TMEM165, PTPN12, ERRFI1, SEMA5A, RTN4, NAV1, COL5A1, FRMD4A, ITGA3, PHLDA1, COL6A2, CAV1,
MAP1B, TPM1, TFPI, NAMPT, RRBP1, LIMS1, RAI14, RIN2, POTEF, CALD1, NRXN3, DCBLD2, ZMYND8, PSD3, SYNPO, ABCA1, AKAP12, THBS1, CLMP, VEGFC, SPARC, TPM4, MYADM, KAZN, CHD9,
SEMA3A, ARHGAP22, DPYD, TRIO, HIVEP3, HYCC1, AGAP1, SPRED2, DKK3, ANTXR2, SDK1, AFF3, CSMD2, LAMB1, CBX3, KLF7, FMNL2, LOX, HIPK2, JAZF1, P4HA2, MON2, NRP1, FNIP1, PPFIBP1,
PTPN14, MGLL, NT5E, AAK1, CCND1, NF1, COL7A1, SEPTIN11, RAPGEF2, SMIM44, MAP3K5, DNAAF9, TNS3, CCM2, VEGFA, ZEB2, SCFD2, SBF2, GNA12, TANC2, EGFR, OXR1, AP3B1, ADAM10, MICAL2
